# ambroxol-1623

Organism: Homo sapiens
Source: Harmonizome dataset CMAP Signatures of Differentially Expressed Genes for Small Molecules
Set type: small molecule perturbation
Association: gene-small molecule associations by differential expression of gene following small molecule perturbation
Measurement: gene expression by microarray

Increased expression (98):
PTCRA, CLUHP3, GPR107, SRR, PGLYRP4, DUSP13B, EPN2, GNA13, H3C6, SLC17A4, FAM162A, TMPRSS5, PLIN2, ZNF460, CBFA2T2, PPP1CB, CDC42, CLEC1B, FUT6, EFEMP2, SENP2, GCNT1, CADM3, SKIC8, TRIM45,
PRDM11, SH2D1A, MTRF1L, PRPF6, GATA2, GLI3, CD40, HPS1, TJAP1, CACNA2D3, TPI1, ZMAT3, GALR3, GMPPB, SKAP1, NDRG3, EHMT2, SIGLEC7, ARMC6, CR1, MGRN1, BICDL1, ELK1, ADCY9, PRR4,
FH, ATXN2, CCDC88A, RALB, RREB1, CEND1, DMBT1, MOSPD2, FMO2, MAPK10, LILRA2, MCAM, MLLT10, KCTD15, CDH4, LPAR1, PLEC, LRRC37A2, TRD, CIITA, STK16, ADD2, CASD1, PSG11, FSCN3,
THY1, NXPH3, FAM153A, NDRG2, DLK2, PADI4, SPOCK2, ITGA2B, RNASE3, NMB, SEPHS1, PRPH, GADD45B, F3, MUC5AC, PADI2, ITGA10, AGRN, SPG7, CYB561, ZNF507, HFE, NXT2

Decreased expression (99):
- RPS21 (ribosomal protein S21)
- BIN2 (bridging integrator 2)
- CLPB (ClpB family mitochondrial disaggregase)
- VPS11 (VPS11 core subunit of CORVET and HOPS complexes)
- SASH3 (SAM and SH3 domain containing 3)
- PPIEL (peptidylprolyl isomerase E like (pseudogene))
- MGAT1 (alpha-1,3-mannosyl-glycoprotein 2-beta-N-acetylglucosaminyltransferase)
- CTDSP1 (CTD small phosphatase 1)
- PCTP (phosphatidylcholine transfer protein)
- FURIN (furin, paired basic amino acid cleaving enzyme)
- RNF216 (ring finger protein 216)
- TRIB1 (tribbles pseudokinase 1)
- RAB4B (RAB4B, member RAS oncogene family)
- ERI3 (ERI1 exoribonuclease family member 3)
- MRPL12 (mitochondrial ribosomal protein L12)
- RAB11FIP1 (RAB11 family interacting protein 1)
- PAK1IP1 (PAK1 interacting protein 1)
- LTBR (lymphotoxin beta receptor)
- MGAM (maltase-glucoamylase)
- METTL22 (methyltransferase 22, Kin17 lysine)
- ILKAP (ILK associated serine/threonine phosphatase)
- FPGS (folylpolyglutamate synthase)
- TERT (telomerase reverse transcriptase)
- NFS1 (NFS1 cysteine desulfurase)
- ALG6 (ALG6 alpha-1,3-glucosyltransferase)
- ABHD3 (abhydrolase domain containing 3, phospholipase)
- BANP (BTG3 associated nuclear protein)
- DDX54 (DEAD-box helicase 54)
- CDKN2AIP (CDKN2A interacting protein)
- LXN (latexin)
- PYCR1 (pyrroline-5-carboxylate reductase 1)
- CFAP74 (cilia and flagella associated protein 74)
- THOC7 (THO complex subunit 7)
- FBXW4 (F-box and WD repeat domain containing 4)
- CARHSP1 (calcium regulated heat stable protein 1)
- NOTCH2NLA (notch 2 N-terminal like A)
- SCML1 (Scm polycomb group protein like 1)
- DPAGT1 (dolichyl-phosphate N-acetylglucosaminephosphotransferase 1)
- NUP93 (nucleoporin 93)
- KLHL21 (kelch like family member 21)
- KMT5A (lysine methyltransferase 5A)
- VPS39 (VPS39 subunit of HOPS complex)
- RNF220 (ring finger protein 220)
- KIAA0753 (KIAA0753)
- HSPA4L (heat shock protein family A (Hsp70) member 4 like)
- NRGN (neurogranin)
- ZSCAN9 (zinc finger and SCAN domain containing 9)
- LMAN2L (lectin, mannose binding 2 like)
- TESK2 (testis associated actin remodelling kinase 2)
- ICAM3 (intercellular adhesion molecule 3)
- JOSD1 (Josephin domain containing 1)
- DAAM1 (dishevelled associated activator of morphogenesis 1)
- CYC1 (cytochrome c1)
- SCPEP1 (serine carboxypeptidase 1)
- BARD1 (BRCA1 associated RING domain 1)
- RPS14P3 (ribosomal protein S14 pseudogene 3)
- CORO2A (coronin 2A)
- GUSBP3 (GUSB pseudogene 3)
- SLC31A2 (solute carrier family 31 member 2)
- TMEM184C (transmembrane protein 184C)
- HP (haptoglobin)
- ERCC2 (ERCC excision repair 2, TFIIH core complex helicase subunit)
- IFITM3 (interferon induced transmembrane protein 3)
- LIAS (lipoic acid synthetase)
- CHAF1B (chromatin assembly factor 1 subunit B)
- NUDT1 (nudix hydrolase 1)
- FADS2 (fatty acid desaturase 2)
- AATF (apoptosis antagonizing transcription factor)
- CRY1 (cryptochrome circadian regulator 1)
- NAA50 (N-alpha-acetyltransferase 50, NatE catalytic subunit)
- FBRS (fibrosin)
- SLC25A28 (solute carrier family 25 member 28)
- PHACTR4 (phosphatase and actin regulator 4)
- DDX60 (DExD/H-box helicase 60)
- TRNAU1AP (tRNA selenocysteine 1 associated protein 1)
- NCAPD2 (non-SMC condensin I complex subunit D2)
- CDK5 (cyclin dependent kinase 5)
- GSR (glutathione-disulfide reductase)
- PUS3 (pseudouridine synthase 3)
- UGDH (UDP-glucose 6-dehydrogenase)
- USB1 (U6 snRNA biogenesis phosphodiesterase 1)
- ARID5A (AT-rich interaction domain 5A)
- DHX40 (DEAH-box helicase 40)
- MAFB (MAF bZIP transcription factor B)
- CDKN2C (cyclin dependent kinase inhibitor 2C)
- CHRNA6 (cholinergic receptor nicotinic alpha 6 subunit)
- MNAT1 (MNAT1 component of CDK activating kinase)
- SNX5 (sorting nexin 5)
- RPUSD2 (RNA pseudouridine synthase domain containing 2)
- RDH14 (retinol dehydrogenase 14)
- WDR47 (WD repeat domain 47)
- ANKZF1 (ankyrin repeat and zinc finger peptidyl tRNA hydrolase 1)
- ZC3H3 (zinc finger CCCH-type containing 3)
- ZXDC (ZXD family zinc finger C)
- FMNL1 (formin like 1)
- TIMM44 (translocase of inner mitochondrial membrane 44)
- SAC3D1 (SAC3 domain containing 1)
- SLC41A3 (solute carrier family 41 member 3)
- EZH2 (enhancer of zeste 2 polycomb repressive complex 2 subunit)
